# estradiol homo sapiens gpl1225 gse1486 chdir

Organism: Homo sapiens
Source: Enrichr library Drug Perturbations from GEO 2014
Set type: genes differentially expressed after treatment with a drug or compound
Resource: http://www.ncbi.nlm.nih.gov/geo/

Up-regulated or higher (966):
MRPS16, ERMN, 4933427D14RIK, RBM26, ZBBX, OS06G0248400, 2300003K06RIK, IGSF5, LRRC8A, MARK1, COX6A1, SDC4, ZMYND8, UROD, LOC728173, GCKR, POMP, QTGAL, EEF1G, RFWD3, RLUA, BRDT, OS11G0540100, THSD7B, GCDH,
C87436, OS01G0165200, OS01G0949200, MRPL32, PTCH1, D10ERTD610E, 1500032L24RIK, TMEM248, HUS1, DMWD, NARH, ZFP295, OS01G0362800, LETMD1, PPP2R5A, GATA2, TAOK1, INTS9, TAF1B, MYOZ3, LHFPL2, GPRC5A, OS12G0466800, ENTA, IGIP,
OS09G0510500, GHR, MBD4, ALKBH5, ALDH2, KLHL36, ZC3H3, FBXL2, RGD1560991_PREDICTED, ZFP36L1, RP3-398D13.1, LOC153277, ABHD8, C87011, FZD5, HOT13, KIF5B, PHC1, SCPR-C, PAK5, ZNF672, SOAT2, NDUFA12, D6WSU163E, ORF 5,
TMC7, OR10A5, POLDIP3, C85181, SMARCA4, LOC100506365, V1RF1, USP11, GM568, EIF4E, AOC1, EP400, RRAGC, CG5953, LSM8, DPF2, SLC17A2, CRBN, NEK6, A130022J15RIK, EIF2B5, 0610010F05RIK, GALNT13, TTLL10, FEM1B,
TTR, GABRR2, SEMA4B, SVIL, GSX1, GM1676, 9430065F17RIK, SSXB1, ANKRD26, 2410003K15RIK, FRMPD1, OLFR555, LOC100996920, TRP53INP1, 5430427N15RIK, LOC365985, UGT35A, LASP1, TBC1D4, BC004004, NAPG, TRIM28, RGD1306583, SCN3B, BST1,
ABCB6, KIF20A, KCTD8, CHD6, BACH1, UBE2Q2, FAM110D, ALYREF2, PLCH2, AZIN1, QDPR, 4933411K20RIK, JUP, GM13103, ATP8B3, EXOC3L2, ANGPTL2, C6orf47, KCTD3, ATG4B, POLR2A, IGHV7-3, MUG1, RPS3A, IGHV14-2,
PDGFA, L3MBTL3, TECTA, OLFR502, OLFR799, OS03G0587100, CD82, MFAP1, TMEM177, YPEL1, MME, NUP50, AUTS2, CNTRL, EGLN3, 2210016L21RIK, FRAG1, SLITRK2, TRIM9, CAV2, DAZAP2, TRIM6-TRIM34, FANCI, D230004N17RIK, UNG,
DCTN4, OS05G0391200, SF1, WDR74, CASZ1, 1700106N22RIK, IGSF8, OLFR75-PS1, OS07G0440900, FTH-PS3, IQCC, KLHL11, RORB, LY6G6C, ANTXR2, ACTB, FAP, TROAP, PTEN, CRYBB2P1, NME6, NCOA4, COL6A2, LRIG3, COL5A2,
1700011I03RIK, GOLGA7, E130308A19RIK, TRNT1, AU022245, DNM1, PTPN3, N4BP1, 4930524L23RIK, 4931406C07RIK, TSPYL4, CLEC1B, OSCP1, ADRB2, SETD3, CORO1A, PTPN9, MSR1, CELF1, ARPC5, 2310069B03RIK, BC061194, INSIG1, OS06G0112800, SMC3,
GRAMD4, SMG1, CSTF3, PROC, CSNK1G3, RPL22, COX6B1, IDO1, LOC498525, PITPNB, ADAD2, TRPM7, 4930401B06RIK, LRP11, SULT4A1, HAPLN2, ILDR2, ABCB1B, LYSMD4, ADIG, COX7C, PNP, 1700082C01RIK, UBXN8, INPP4B,
ABCC6, ATG14, 2010111I01RIK, ARF1, NEO1, DIAP2, DNAJB2, PDF, KRT2, 1700105G05RIK, CUTA, SLC2A4RG, ZFY, HTATSF1, ABCD4, OS05G0438800, TSLIG1, MAF, CCDC87, OS01G0287600, OS04G0486600, SELENBP1, PDZD11, WHRN, LIMCH1,
KAT2A, OS05G0359700, 5730410I19RIK, PATJ, LIPH, CALB1, RPS12, PLA2G6, CD109, PLXNC1, FOXS1, CAT, TCF3, CNTN1, LONRF2, PRCC, ENPP2, CNOT11, OS04G0512300, RBM39, PRSS21, BBS9, HCFC1, MRPL15, OS03G0101800,
RERE, NPHP1, CALCA, FCHSD2, MBNL1, ZFP710, 2900069M18RIK, 4930415O11RIK, DLEU7, CARHSP1, FBXW4, GAPDH, TOMM40L, YBX1, PLOD2, SLC48A1, AATF, TRMT10A, FASTK, UTP14C, BCL3, A930015D03RIK, EFNB2, DHRS3, 4930427A07RIK,
LP_0921, 9430021M05RIK, TCF4, CIC, TP53BP1, KIF16B, RPUSD1, LTBP2, NUDT14, RPL18, RPS19, PEX5L, APRT, F13A1, KLHL3, SLC44A2, TARS3, LANCL2, DUSP18, COPZ2, 2610207I05RIK, TBC1D14, GALNT1, OLFR118, PITPNM1,
DNAJC2, LCE1A1, STK36, LUC7L2, POLR1C, KSR1, CAST, MTCP1, OLFR862, IGSF6, MPPED2, COTL1, TMEM106B, SHMT1, DROSHA, HSP150, PDE10A, SRSF11, TARBP2, C77406, PPP1R9B, HBB-Y, ADRA1B, 6430598A04RIK, CHCHD2,
OS08G0382400, STX6, MAP3K13, D930043O14RIK, OS01G0734100, SPINT2, SSR1, WDR5B, BC023814, OLA1, AU022331, CDK5RAP1, HYBE, MMP23B, STK17B, TMED7, SEC14L1, OR4C1P, A630033E08RIK, AIF1, ECT2, CXCL10, IPO11, ACTR10, SMYD3,
ATXN7L1, 5830455E04RIK, SSC4D, PSMC1, GATB, NPC1, GRTP1, ENO1, POLD2, CEP104, XKRX, 6330407I18RIK, V1RE6, GOL, FNDC3A, DIO3OS, H4C1, AI449595, ATP2B4, LRP6, MAPKAPK5, EGFR, PRPF6, METTL6, LGI3,
UHRF1, SLK19, OS01G0963800, ZFAND6, RPL27A, GATM, SH3GLB1, WDFY3, CD164L2, TTC39D, CACNB2, ULK2, CMTM3, QRICH1, POLR3F, NPPB, VASN, ABCB1, P4HTM, INTS1, HES6, TXNRD2, OTOF, RSB66, GDF15,
THOC2, CAMTA1, 1700106J16RIK, VSTM4, SNRNP200, ZCCHC14, NCAPH, TIPRL, SYT8, CYB561D1, RCC1, 4930422G04RIK, ADCY4, RTEL1, PCED1A, MAP2K5, OS04G0150300, COQ8A, MEP1B, WDHD1, OS01G0880200, 1700102J08RIK, CALD1, AAK1, TRIM35,
PRX, KDM2A, 3110057O12RIK, EGLN1, QSOX1, NCS1, BHLHE22, BIN1, RYBP, PSMB10, DENND10, SEC62, OS04G0669500, CHRAC1, FAHD1, KLRC2, LAMC2, NPTN, CG8177, IST1, 4933408B17RIK, LXN, MATK, NDUFB5, 2210018M11RIK,
6030458C11RIK, A030014E15RIK, CD48, VP3, HELZ2, MRPL11, HSPA9, DUT, RRP7A, PAPSS1, ADCK5, CRPPA, PBRM1, LY6G5B, RPL21, FN3K, PNPLA2, PEX26, PNLIPRP1, NAA30, KIF20B, VMA22, PRODH, NLK, CTNND1,
SGPL1, SLC35A5, PRKACB, DLST, SHMT2, NOS1AP, RP13-122B23.3, RIPK4, EN2, IMPDH2, TIMP4, DNER, SREK1, ILKAP, CLK3, GPR149, MIS18BP1, OS05G0112200, NOA1, NFAT5, 5430437P03RIK, TRGV9, POLDIP2, CTSA, OS04G0272700,
CTNNA1, SH3PXD2B, CTDSPL2, B630005N14RIK, B3GNT1, THAP3, MUTYH, ZNF581, SLC25A28, RPL19, RETSAT, RNF145, EIF4G2, PTTG1, GFRA1, SLC71A1, NVL, 9430070O13RIK, POLR3GL, NFKBID, AU015263, VHLH, 9130004C02RIK, AGO4, SEPSECS,
SPEN, SSX2, RYR1, CLEC14A, RALGDS, NPHS1, KCNA5, OS10G0546600, A230072C01RIK, UBL5, MAPK4, ICE2, USP27X, ITGA11, TUT4, KIAA0513, NFKB1, MAGI1, STARD5, CG30487, MS4A14, PCDH19, OS12G0614000, OS01G0927900, TWF1,
CG12902, LYN, 5730601F06RIK, CFDP1, PIGQ, CLINT1, ARHGEF10, R3HDM2, ARRDC2, CCNB1, DUSP23, CXCR6, DIABLO, BB085087, IL15, CGN, OLFR1270, TRIP12, DHX15, RBP1, HSD17B13, USP32, TBC1D2B, SLC19A3, FERMT2,
CFAP210, ELAC2, 1700112J16RIK, INPP5D, SPRED2, GABRA6, ERAVGP2, KLF3, COL6A3, YLPM1, CHI3L2, AA408650, SPRR1B, ANPEP, AB124611, AOX4, PHLDA3, D19ERTD737E, HLA-DMB, DENND2D, OSGIN2, JAGN1, ZITB, OS01G0911700, FKBP9,
PDZRN3, HSPA4L, MT-CO3, OS02G0184500, EFCAB6, BC005537, TMCO1, FLNC, TBC1D8B, NOL11, DQX1, RALA, 1500035N22RIK, 2410012H22RIK, OS06G0168000, PTPN6, CMTM2, OS10G0528900, DDX27, LCE1A2, ZFP60, ZNF592, DPP7, SAA4, RPL37A,
CG7966, TTYH2, CG8241, OS06G0703300, NDEL1, 4930522H14RIK, TOP2A, ZNF576, MPHOSPH6, DNAJC24, COX7A2L, NARS1, KERA, SLITRK5, ELP4, TNS1, TRIM34A, CG6347, GALNT16, 4932425I24RIK, DESI2, CLDN4, ZFP35, PPP1R3B, D6WSU116E,
GSTO2, MDGA2, NAA35, OS04G0440300, OS03G0849900, KPNA2, CYP2C54, ETS1, TDO2, ITGB3BP, JAZF1, PXDN, CLEC5A, DIRAS3, YPEA, SRGAP3, PSMB7, CCDC90B, ANO6, RIN1, TUSC3, TACC3, TMEM236, GMFG, GRIA4,
VN1R4, IFT57, GINS2, PLOD3, ZBTB24, DNAJB14, LINC00593, TANGO6, CDK5R1, 1810046K07RIK, ARHGAP29, MTDH, HCAR2, MEG3, FN1, DDX18, MLX, WWP1, CRHR2, SALL2, LTB4R2, SLC38A9, UGT1A9, OS11G0147500, SLC9A9,
CDK2AP2, DDAH1, MALAT1, WRNIP1, A130001G05RIK, OLFR171, CCNI, SLC6A6, TNS3, OS01G0871800, NSDHL, MRPL52, NPLOC4, FBXO31, ARMC10, INHA, TNS2, SIRAL1, FANCG, CACNA1E, UNC119, PMP2, KANK2, KBTBD11, RAX,
CLDN7, COPZ1, E2F8, DLK1, HOXB8, DRG2, FBXO21, ZBTB9, ATP2A2, DNAJC1, SRP9, 1700048M11RIK, NSD1, BLOC1S4, PTPN2, 4930448K20RIK, RNF17, CYBRD1, SYT1, PCID2, GBP1, MTRR, AW061290, AEN, CG8010,
SDHA, PIGY, ZFP3, TERT, LRRTM2, DMD, KLF12, UGP2, TSFM, PAK4, H2-T23, STX7, MUC15, KIF3B, ELOF1, PRKCB, PTPRG, PEG13, EPHA7, SLC10A4, NFATC3, MTFMT, LEPROTL1, LOC290876, RPSA,
ASH2L, CORO1B, CST11, OGA, HINT2, BEST3, SEPTIN7P2, SMARCA2, YIPF7, TUFM, DGKD, OTUD7A, XPR1, SERPIND1, MED18, LOC400099, CMKLR1, EEF2K, ADCY3, HGSNAT, CG12378, OPALIN, STOX1, RIPK3, OS07G0687100,
DCTN1, HECTD1, RPL7, A530057A03RIK, ODC1, RIC8, OS07G0180700, CHCHD1, PF4, TRIM27, PPP6C, OS07G0446100, S100B, KRAS, TMEM106C, NEIL1, 6330549D23RIK, AKAP12, RANBP17, BCL7B, 2310008H09RIK, 3100002H20RIK, ALOX12, TRAK1, NFKB2,
MARK2, GPBP1L1, ACSBG1, LTK, MPDU1, GSTA4, PRDX3, PGR, GPATCH3, CNOT6, TCF12, SPTLC1, THUMPD1, EG667683, KLRD1, COQ5, FYTTD1, TBC1D10B, CHCHD3, PDIA5, PHPT1, PPP2R2C, ZHX1, NPAS3, OLFR196,
RAB20, EGR1, WAAA, ETFA, RPE65, DNAJC15, TRMT61A, NDUFS8, RCC1L, PUF60, IGH-V7183, PCK2, PPP1R13L, 2810008M24RIK, USP14, SLC46A2, 1190005F20RIK, CHMP1B, ARCN1, ZBTB22, RPA2, PKIA, 4930551I23RIK, 1700125G02RIK, RASL11A,
RANBP9, OS10G0183500, OLFR178, GUCA2B, NFIA, 4933434P08RIK, SPATA6, HSPA6, FAM107B, EXOC5, MGC109145, OS09G0361700, GAS8-AS1, UBA6, OS02G0592600, TMEM59L, H1-8, RFLNA, FBXL14, FGFRL1, SCPEP1, DCX, LOC348926, ACSS1, B230217C12RIK,
MGMT, RAB3GAP1, PCDH7, PHF14, UGT3A1, NACALPHA, VWF, 3110083C13RIK, TFPT, OSTF1, MAD2L2, GPX2-PS1, THYN1, H2AX, HIPK4, B3GAT3

Study: GSE1486
